Set: BD-85-OV63_0.1uM
Species: Homo sapiens
Database: Harmonizome dataset NIBR DRUG-seq U2OS MoA Box Gene Expression Profiles
Description: Dose=0.1uM, Laropiprant, Prostanoid DP (DP1) Antagonists targeting PTGDR (Novartis, 9867642)
Link: https://pubchem.ncbi.nlm.nih.gov/compound/9867642
Set type: drug perturbation
Association: gene-drug perturbation associations by differential expression of gene following drug perturbation
Measurement: gene expression by RNA-seq

Increased expression (6):
- RPL31 (ribosomal protein L31)
- PPDPF (pancreatic progenitor cell differentiation and proliferation factor)
- SERP1 (stress associated endoplasmic reticulum protein 1)
- TNNT1 (troponin T1, slow skeletal type)
- PRRX2 (paired related homeobox 2)
- RPLP1 (ribosomal protein lateral stalk subunit P1)
